# C6orf141

Organism: Homo sapiens
Source: CM4AI KOLF21J CRISPRi Gene Perturbation Atlas, Harmonizome

Up-regulated genes (263):
VEZF1, PON1, AGMAT, PDE1B, GABRA4, HDAC3, FIBIN, ZFAND2B, EIF2AK2, B3GNT9, EDDM3B, P2RY2, CLEC1A, BDKRB2, PARP10, TCP11, GNG8, CLDN12, CMPK2, TSPAN1, SPINK13, DAO, GPR12, SFXN2, STOML1,
BTBD18, H2AC25, KLF4, CFAP73, SLC6A18, CRYBB3, TMEM121, GPR17, SCG2, LIN9, ASCL3, TIMD4, EOMES, GPR62, SLC10A2, VCX3A, ADTRP, RGCC, LAMTOR3, GET4, MAP3K13, UNG, DES, AFTPH, CDCP2,
IMPACT, RTL5, RDH13, DDX43, PRAM1, ASAH2, MEI1, C13orf46, MS4A6E, MYOG, NACA2, TTLL10, NOD2, FGF17, PARP3, CATSPER3, KCNJ8, PTGDR, SERPINA12, ELF4, CYSRT1, MAB21L2, ARHGDIG, BBOF1, LANCL3,
SMC2, RSPH6A, H3-7, FABP1, ALOXE3, EPGN, EZR, NPFF, GUCY2D, CCDC89, LBHD2, GRXCR2, MS4A15, G6PD, IFT54, ARHGAP45, TNNI1, CDH24, SPMIP3, TTC5, NMBR, RPUSD3, DHRS9, CD14, TFIP11,
GYS2, SMIM23, IFIT1B, CTAG2, ZMYND15, CCDC60, NSMF, WFDC13, PLIN4, CNTRL, KRT10, XKR9, ATP10A, RIN1, PARP15, ABRA, XKR3, CENPU, ABCA9, AKAP3, MYO19, ACOD1, SMIM45, SHOX2, CCDC9B,
CSPG4, CGA, TSC22D3, CIDEC, DRD2, EGR3, AFM, COPZ2, PAX3, IMPG2, STAC3, TFG, PNMA8B, RGS22, HBE1, CPA2, PRR22, C11orf96, SPMIP2, OTOF, FOXI2, SERPINB8, CDH17, CCDC40, DUSP26,
IL2RB, RPS19, GC, SLC36A3, OPN1SW, SHE, CDKL4, UCP2, SGCG, RAB3IL1, OVGP1, RPEL1, FAT4, SAPCD1, SPATA9, AK6, FGF21, ASGR2, EIF3CL, CYP19A1, CD52, ZNF165, CRYBA1, ELF1, GMNC,
RELN, MYO16, CPO, KCTD8, FREM1, TSC1, PDF, AKNAD1, RSAD2, BRINP3, CALB2, IL17RB, OR52A5, STMND1, APOBEC3H, HEMK2, THSD1, BABAM1, SNX31, PDE3B, GATA6, HMX1, SPATS2, GNRHR, NLN,
CLDN23, POLR2H, TRIM15, KLB, OR2A14, S100G, CXCL11, CCR6, TEX15, SLC6A13, GGT5, DCTPP1, GMFG, EFNA3, NT5DC4, TYRP1, PGC, C11orf91, VPS53, SERPINA5, RNF39, RASAL3, MAB21L1, TRIM6, FAM151A,
TNFRSF14, ORC2, EPPIN, TEX52, KLK6, SPHKAP, LCN15, KCNK9, ANKRD62, PODNL1, MC1R, ATOH1, CNTN6, FUT7, NMUR1, KLK11, HDHD2, CCDC146, SPATA31E1, SFTPB, TMEM176B, STOX1, APOL6, COXFA4L2, TOMM5,
MYH6, MED1, OR2AT4, TFEC, FAM161B, FGF16, LTF, LMOD2, SLC2A9, ENTPD3, EPHX4, TNFSF4, PNLIPRP2
